Organism: Homo sapiens
Source: Harmonizome dataset LINCS L1000 CMAP Signatures of Differentially Expressed Genes for Small Molecules
Set type: small molecule perturbation
Association: gene-small molecule associations by differential expression of gene following small molecule perturbation
Measurement: gene expression by L1000 assay

Increased expression (3):
- 1060P11.3
- MDFIC (MyoD family inhibitor domain containing)
- SLC16A1 (solute carrier family 16 member 1)

Decreased expression (6):
- ALOX5AP (arachidonate 5-lipoxygenase activating protein)
- TUBB2A (tubulin beta 2A class IIa)
- BAX (BCL2 associated X, apoptosis regulator)
- C1QB (complement C1q B chain)
- UGDH (UDP-glucose 6-dehydrogenase)
- CNPY3 (canopy FGF signaling regulator 3)

Gene list: BRD-K93645900_-666_MCF7_6.0_h_10.0_um
